citalopram-4377
Homo sapiens, Harmonizome dataset CMAP Signatures of Differentially Expressed Genes for Small Molecules

Set type: small molecule perturbation
Association: gene-small molecule associations by differential expression of gene following small molecule perturbation
Measurement: gene expression by microarray

Increased expression (97):
TBC1D22B CLTA ITGA9 LAMC3 CNKSR2 AUTS2 IFT54 APOC1 CLEC4A SLCO2A1 STAB1 XPNPEP1 DEFA6 XYLB PNMA3 TMEM144 SCAND2P GNG13 ADCY1 ANK1 F13A1 HERC5 ELAVL2 RBFOX1 PLCH1
DAPK2 DGCR8 HFE FZD5 APBA1 MED25 MST1 IRF8 CA5B HTR2A LATS1 ADORA1 CHRD KCNJ5 XAF1 PHLPP2 NR2E3 CBLIF MBNL2 CNN1 AMELY TREM1 MBD2 TAF1 ARHGAP26
IL36G AHSP HRH2 PCDHB11 ZFPL1 GABARAPL3 CFAP45 GPR15 HOXC10 PRB4 DGKG MAB21L1 PDHA2 MXD4 DNAH7 BEST2 SLC17A7 ITPK1 NR4A2 CCT8L2 LOC79999 KCNH6 LAMA4 SLC43A1 TFR2
OPRPN TNFAIP2 ELF5 IL23A BCL2 SLC15A1 ZC3H13 CD58 SDHD GRM2 CTIF KCNJ1 WTAP ADAM22 ADH1B TGM2 ELOVL5 ZNF155 GIMAP6 NNMT SLC30A3 TAS2R4

Decreased expression (99):
- DNAI7 (dynein axonemal intermediate chain 7)
- RUNDC3B (RUN domain containing 3B)
- STEAP4 (STEAP4 metalloreductase)
- TNFRSF14 (TNF receptor superfamily member 14)
- HDAC7 (histone deacetylase 7)
- FBXO2 (F-box protein 2)
- ROBO3 (roundabout guidance receptor 3)
- CALB2 (calbindin 2)
- LZTS3 (leucine zipper tumor suppressor family member 3)
- LOC202181
- KRT9 (keratin 9)
- H1-3 (H1.3 linker histone, cluster member)
- ATP2A1 (ATPase sarcoplasmic/endoplasmic reticulum Ca2+ transporting 1)
- LARP6 (La ribonucleoprotein 6, translational regulator)
- CLIP4 (CAP-Gly domain containing linker protein family member 4)
- RFPL1S (RFPL1 antisense RNA 1)
- KLHL25 (kelch like family member 25)
- DNASE1L2 (deoxyribonuclease 1 like 2)
- TEX14 (testis expressed 14, intercellular bridge forming factor)
- GFI1 (growth factor independent 1 transcriptional repressor)
- PLEKHS1 (pleckstrin homology domain containing S1)
- ITIH2 (inter-alpha-trypsin inhibitor heavy chain 2)
- RNF126P1 (ring finger protein 126 pseudogene 1)
- GABRD (gamma-aminobutyric acid type A receptor subunit delta)
- ZNF250 (zinc finger protein 250)
- PADI1 (peptidyl arginine deiminase 1)
- HOXA4 (homeobox A4)
- ZC2HC1C (zinc finger C2HC-type containing 1C)
- CRLF1 (cytokine receptor like factor 1)
- S100A7 (S100 calcium binding protein A7)
- GSTCD (glutathione S-transferase C-terminal domain containing)
- ARHGEF17 (Rho guanine nucleotide exchange factor 17)
- PDK4 (pyruvate dehydrogenase kinase 4)
- SERPINB5 (serpin family B member 5)
- CCDC69 (coiled-coil domain containing 69)
- H3C2 (H3 clustered histone 2)
- PLEKHA6 (pleckstrin homology domain containing A6)
- ISL1 (ISL LIM homeobox 1)
- HS3ST3A1 (heparan sulfate-glucosamine 3-sulfotransferase 3A1)
- A1CF (APOBEC1 complementation factor)
- MFAP2 (microfibril associated protein 2)
- LINC03124 (long independently transcribed non-coding RNA 3124)
- CHRNB2 (cholinergic receptor nicotinic beta 2 subunit)
- LOC100286895 (cell division cycle 27 homolog pseudogene)
- HGSNAT (heparan-alpha-glucosaminide N-acetyltransferase)
- SEMA4D (semaphorin 4D)
- PCDH17 (protocadherin 17)
- TRPM2 (transient receptor potential cation channel subfamily M member 2)
- CDC42EP1 (CDC42 effector protein 1)
- SOAT2 (sterol O-acyltransferase 2)
- NT5E (5'-nucleotidase ecto)
- HTR1E (5-hydroxytryptamine receptor 1E)
- MAPKBP1 (mitogen-activated protein kinase binding protein 1)
- PMCHL1 (pro-melanin concentrating hormone like 1 (pseudogene))
- KDM8 (lysine demethylase 8 (putative))
- AGMAT (agmatinase (putative))
- PTPRS (protein tyrosine phosphatase receptor type S)
- ATP10D (ATPase phospholipid transporting 10D (putative))
- TM4SF4 (transmembrane 4 L six family member 4)
- RPL23AP32 (ribosomal protein L23a pseudogene 32)
- DOC2A (double C2 domain alpha)
- ITGA3 (integrin subunit alpha 3)
- ZBED1 (zinc finger BED-type containing 1)
- CACNA1H (calcium voltage-gated channel subunit alpha1 H)
- C8ORF60
- HNRNPA3P1 (heterogeneous nuclear ribonucleoprotein A3 pseudogene 1)
- HOXD11 (homeobox D11)
- APLP1 (amyloid beta precursor like protein 1)
- NME5 (NME/NM23 family member 5)
- SAYSD1 (SAYSVFN motif domain containing 1)
- TRIM21 (tripartite motif containing 21)
- DNMT3A (DNA methyltransferase 3 alpha)
- RHOBTB2 (Rho related BTB domain containing 2)
- TM6SF1 (transmembrane 6 superfamily member 1)
- RAB36 (RAB36, member RAS oncogene family)
- SKI (SKI proto-oncogene)
- SGCE (sarcoglycan epsilon)
- ACADS (acyl-CoA dehydrogenase short chain)
- NXPE3 (neurexophilin and PC-esterase domain family member 3)
- MEFV (MEFV innate immunity regulator, pyrin)
- MAP2 (microtubule associated protein 2)
- THBS3 (thrombospondin 3)
- GPRC5D (G protein-coupled receptor class C group 5 member D)
- CATSPERZ (catsper channel auxiliary subunit zeta)
- SNTA1 (syntrophin alpha 1)
- TSGA10 (testis specific 10)
- PGGHG (protein-glucosylgalactosylhydroxylysine glucosidase)
- PRSS53 (serine protease 53)
- RASSF8 (Ras association domain family member 8)
- SLC9A5 (solute carrier family 9 member A5)
- ELSPBP1 (epididymal sperm binding protein 1)
- CNTFR (ciliary neurotrophic factor receptor)
- DEF6 (DEF6 guanine nucleotide exchange factor)
- KLHL21 (kelch like family member 21)
- NRTN (neurturin)
- TRDMT1 (tRNA aspartic acid methyltransferase 1)
- TUBA3C (tubulin alpha 3c)
- EXD3 (exonuclease 3'-5' domain containing 3)
- ZNF286A (zinc finger protein 286A)
